Silenced gene: H2BC1
Species: Homo sapiens
Database: CM4AI KOLF21J CRISPRi Gene Perturbation Atlas, Harmonizome

Up-regulated genes (206):
ABCA4 ABCD2 ACKR5 ADGRA1 ADGRF5 AKR1B15 AKR1C2 ANGPTL3 ANKRD17 ANKRD62 APEX1 ASTL AVP AVPR1B AWAT2 BLOC1S6 BMP5 BRICD5 C10orf105 C18orf63 C1orf141 C7orf57 CA13 CACNA2D4 CALHM2
CAPN9 CATIP CATSPERZ CBL CCR7 CCSER1 CD33 CDHR5 CDKN2B CERS3 CFAP107 CFAP299 CHD4 CIMIP6 CLDN9 CMPK2 CMTM2 COL20A1 CORT COXFA4L3 CPHXL2 CPLX4 CRTC1 CRYBB2 CT55
CTSW DES DKK4 DLK1 DNAH2 DSG3 ECM2 EPHA5 EPHX4 F2 FABP9 FAM180B FAM216B FAS FBXL20 GALNS GAPDHS GATAD2B GDF6 GFRAL GGCX GLCE GLYATL1B GOLGA8M GPR26
GPR75 GPRC5D GREP1 GRIN3B GTPBP10 H2AC1 H2AP H2BK1 HELQ HPGDS ICAM2 IL11RA IL2RB IL4 IMPG1 IP6K3 IRF5 ITGAX ITIH5 IVNS1ABP JAML KCNE1 KCNJ9 KCNK4 KCNRG
KHDC3L KIF15 KLHL6 KLK12 KLLN LAMP5 LCT LGALS4 LILRB5 LMOD3 LMX1A LOC124900192 LPA LRRC24 LRRC46 LRRN4 LY6G6C LY96 MACO1 MAGEA4 MAPDA MAS1 MB MFSD2A MLANA
MRLN MT1M MUC1 MXD4 MYOC MYOZ2 NDST4 NOD1 NR4A3 NRGN NT5C1A NUBPL ODAPH OR51A7 OR5H6 OR7A17 OSMR P2RX3 PADI4 PAX4 PBOV1 PCDHGA11 PDC PEBP4 PHF8
PIWIL2 PLA2G5 PLEKHG7 PODXL2 PRICKLE4 PRR20G PRSS38 RAB21 RASSF2 REV3L RGS11 RHAG RORC RPL3L RRH RUNX3 S100Z SDR9C7 SERPINA11 SERPINB5 SETD1B SFN SLC16A8 SLC17A2 SLC22A11
SLC22A13 SLC22A24 SLC25A10 SLC39A7 SLITRK1 SMAD7 SMIM22 SMIM35 SPAG8 SPNS2 SRSF1 STYXL2 SULT2A1 TEX12 TIGIT TLR5 TMCO5A TMEM132E TMEM229B TMEM40 TNFRSF6B TOMM20L TREML2 TRNT1 TRPA1
UROS USP6NL UTS2 ZFAND2A ZNF706 ZSWIM2
